Organism: Homo sapiens
Source: Harmonizome dataset Tahoe Therapeutics Tahoe 100M Perturbation Atlas
Set type: drug perturbation
Association: gene-drug perturbation associations by differential expression of gene following drug perturbation
Measurement: gene expression by RNA-seq

Increased expression (100):
ERO1A, HSP90AA1, EIF1, SLC7A2, TXNRD1, RPL23, BACE2, IGFBP3, SCD, HSP90B1, MKLN1, ARID4B, LMO7, PTMA, B2M, NDRG1, KMT2E, GPCPD1, MTUS1, FMN1, RPL11, BTG1, SLC38A1, KMT2C, TAX1BP1,
TPT1, RPS19, CXCL8, MYOF, GPRC5A, UBE2K, SLK, P4HA1, ATP11A, MMAB, GAPDH, EPS8, IFIH1, FOXO3, SERPINE1, RPS25, SMURF1, DSG2, MT2A, ZFP36, RPS6, KANSL1, MAGI2, HLA-A, PPP2R2A,
TOP1, PNISR, ZMYND8, ESYT2, HSPD1, RPL37A, PIAS1, USP34, CALR, FOXP1, SMG7, POTEF, PTGR1, BMPR2, SERPINE2, H3-3B, ZNF644, RAD23B, RPL9, BTBD9, LCOR, KRT17, SON, NAP1L1, MCTP2,
TMEM165, AGO2, HIF1A, RPS16, ELF3, SNX9, ITGA5, MTMR3, LGALS3, GPHN, YAP1, HERC4, EGLN1, RHEB, GULP1, AKAP13, ENO1, ATOSA, CSTB, FNBP1L, RIOK3, S100A6, ZNF638, MARCHF7, GCLC

Decreased expression (100):
PDE4D, SAMD4A, CEMIP, MYO1E, ATP2C2, ADGRB3, MAST4, MAML2, RORA, INTS6, COL6A3, MMP1, NALF1, GLS2, ASPH, BRIP1, FNDC3B, PLOD2, ABI3BP, ZSWIM6, SLC5A3, NEDD4L, RBM47, ERN1, BAIAP2L1,
SIPA1L1, FN1, ADAMTS6, LAMC2, MAN2A1, DHRSX, NABP1, MCL1, WARS1, AGAP1, AKAP12, ASAP1, NFAT5, ARIH1, GRAMD1B, SLC24A3, GBE1, TRPS1, MBNL1, EXT1, HOMER1, MICAL2, SEPTIN10, EMP1, METTL15,
PFKFB4, FRMD5, ELL2, IGF2BP3, MAML3, C1D, SLC6A14, TAS2R14, SGIP1, ITGB1, SACK1A, APBB2, PARP14, TRIO, SHB, ATG7, SDC4, ABCG1, C1GALT1, TNFAIP8, SPTBN1, UBE2E2, WSB1, AP3B1, KDM4C,
CYP3A5, HPCAL1, ZFAND3, ABCC3, MXD1, PAIP2, ARB2A, MYO10, MBD5, SYNGAP1, EIF3H, SOD2, SEC24A, ARHGAP12, RUNX1, FER, KLF7, HDLBP, STAU1, OSMR, ANKRD28, HSPA5, PARD3, CDH13, SEMA3C

Gene list: Entecavir (monohydrate)_NCI-H2122
Entecavir (monohydrate) perturbation in NCI-H2122 cell line (Tahoe Therapeutics)
